Set: Gentamicin-267 mg/kg in Corn Oil-Rat-Liver-1d
Species: Rattus norvegicus
Database: Enrichr library DrugMatrix
Set type: genes differentially expressed in rat or human cells and tissues after a compound
Resource: https://ntp.niehs.nih.gov/drugmatrix/

Up-regulated or higher (295):
Tmem147, RT1-Da, Rnf114, Ppp2r1b, Pigr, RT1-DMb, Rpl10, Mogs, Myadm, Mrps5, Bsg, LOC690768, Plcg1, LOC100910973, Cdh1, Sh3bgr, Gabarap, Ninj1, Tob2, Rpl10a, Itih4, Cfl1, Cryab, Tyrobp, C1qbp,
Snx3, Ckm, Prodh2, Ube2l6, Plg, Slc25a4, Selenop, Ybx3, Lgals3bp, Glyatl2, Swi5, Atp5mc3, Gclm, Cebpa, Oas1k, Hck, Hsf1, Vmp1, Fads1, Tmem176a, Txn1, Ap2m1, Cela1, Psmd2, Cd14,
Pdlim3, Smad5, Pbld1, Asgr2, Akr1d1, Gadd45a, Actn3, Acox2, Upb1, Pnpla2, Emc3, Ccl5, Aif1, Psme2, Herpud1, Cldn3, Chst10, Hmga2, Nit2, Maf, Slc38a2, Zfp354a, Sert1, C4bpb, Actn2,
Polg, Lurap1l, Hrg, Slc10a1, Mybpc2, Mpc1, Pxmp4, Rps19, Proc, Cxcl9, Selenow, Dpyd, Adora3, Ivns1abp, Stat2, LOC120101643, C1h19orf12, Dhtkd1, Polg2, Cnppd1, Gbp2, Zfp36, Klf15, Acads, Cd74,
Ccl6, Wsb2, Cyp2e1, Ugdh, Hspb6, Hprt1, Rcl1, Xylb, Tmem38a, Acta1, Csad, Slco2b1, Psmb10, Clec4a3, Inpp5d, Eci3, Inhbe, Tpt1, Ibsp, Dgat2, Sars1, Cox6a2, Npc2, Slc27a2, Asgr1,
Klkb1, Cox5a, Il6r, Rack1, Ifit3, Cnpy3, Fkbp1a, Pgam1, Cxcl10, Yipf1, Ly86, Nherf1, Slc25a33, C9, Fcgr3a, Lmcd1, Macroh2a1, Irf7, Rdh16, Cyp7a1, Smpd1, Apoe, C1qc, Hp, Ftcd,
Sdcbp, Tmt1a, Trim28, Pck1, Cox8b, Cdo1, Tacr1, Cyp2a2, Cpn1, Myot, Nipsnap3a, Dusp7, Amacr, Ephx1, Fabp7, HSD3B, Eif4e2, Hsd17b2, Sult1e1, Tagln2, C4bpa, Pecr, Stbd1, Mlycd, C5l1,
Fmo1, Gamt, Irf9, Pttg1ip, Macrod1, Ctss, Cd53, Clcn1, Gck, Bri3, Ip6k1, Pccb, Nlgn2, Popdc2, Usp18, Decr1, Eef2, Ca3, Sec11a, Cideb, Mmp2, Plekhb1, Raly, Ndel1, Pkdcc,
Cpq, Cp, C2, Hspa8, C1qb, Slc2a2, Calm3, RGD1309362, Gys2, Dio1, Wbp1l, Nr1h4, Alad, Cfi, Slc37a4, Nop9, Depp1, Grn, Myl3, Plpp3, Csrp3, Mgat4b, Tdrd7, Gstm1, P4hb,
Ywhah, Tat, Slc3a2, Apoa2, Per1, Gjb1, Ctsc, Timm23, Cdh17, Orai1, Rps6, Atp5mc2, Hmox1, Rpl6, Fcgrt, Pdia3, Pdlim1, Enc1, RGD1561181, Rps10, Pon1, C13h1orf115, Arf4, Chd4, Serpind1,
SULT1C1, Adh1c, Stat1, Prdx4, Serpina3c, Serpina3n, Casq1, Scn4a, Slc40a1, Stat3, Ppm1a, Selenof, Plbd2, Gpnmb, Psme1, Cpt1a, Eif4ebp1, Larp4b, Vps51, Skap2, Mgat1, Mgat3, Tln1, Pabir1, Plac8,
C1qa, Clec4f, Klhl41, Aox1, Akt1, Ak3, Txnip, Mybpc1, Rbp1, Pnp, Psmb9, Tsku, LOC685883, Thada, Fhl1, Ube2b, Acox1, Maob, Myl11, Nptxr

Down-regulated or lower (305):
Clp1, Adipor2, Osgin1, Etf1, Itih3, Lamp1, Fabp1, Acsl1, Gldc, Ergic1, Katnbl1, As3mt, Pmpca, Sdc2, Hal, Akap4, Cyp2c6, Cyp2f4, Fetub, Sds, Etfb, Abcb6, Haao, Marchf6, Hnrnpm,
Hmgn1, Hsd17b6, Mvd, Hsd17b10, UGT1A6, Tmem97, Psmb3, Acsl4, Cyp1a2, Ndufb8, Pdia5, Akap1, Cd302, Acadvl, Crot, Lman1, Enpp3, Osbpl9, Rpl39, Atp5po, Tspan31, Mgmt, Adhfe1, Dmgdh, Idi1,
Pfdn5, Alcam, Pnrc1, Fth1, Acaa2, Rnls, Lamp2, Cavin3, Nfib, Rida, Cyp2c22, Atp5f1c, Ccdc47, Tmem14c, Tgoln2, Rps11, Babam2, Slc39a4, Apoa1, Atp5mf, CES5, G0s2, Eif5, Cmpk1, Mrpl28,
Serpina10, Adi1, Chmp5, Fh, Atp5f1a, Serpina3m, Tent2, C18h18orf32, Tmed7, Auh, Vtn, Mif, Hao2, Adsl, Pmvk, Abi1, Pxmp2, Mtch2, Papss2, Laptm4b, Mbl1, Aifm1, Ltbp4, Sod1, Ugt2b15,
Psma4, Asic3, Kdelr2, Gnmt, Srd5a1, Pgrmc1, Gcgr, Cdc50a, Itpa, Samm50, Ppa1, Ldhal1, Pdk4, Ndufa5, G6pc1, Comt, Trap1, Pcca, Sult1a1, Ugp2, Kcna2, Gsta2, Psmb7, Serp1, Ddhd1,
Sc5d, Gsta3, Rps17, Tmed9, Apoa5, Rps8, Serf2, Rab38, Timm13, Adtrp, Cyp2c11, Hadh, Acadm, Mrpl53, Map2k5, Kynu, Cox7b, Mgst1, Ephx2, Nrep, Acly, Tpsb2, Ldha, F10, Tcp1,
Nr0b2, Ddc, Acss2, Tceal9, Ammecr1l, Tst, Fdft1, Fbp1, Mtarc2, Rpl29, Aldh6a1, Son, Nfe2l2, Psmd5, Rcbtb2, Otc, Prdx1, LOC100125365, Slc25a30, Clpx, Srsf5, Btf3, Ltap1, Acy1, Cept1,
Pfkfb1, Chka, Prkd3, RGD1565157, Lipc, Pef1, Slc22a7, Ankrd13c, Pgk1, Aldh3a2, Hacl1, Reep6, Mrps16, Tbca, Cmbl, Uqcrh, Vkorc1, Acadl, Lhpp, Gbe1, Cyp51, Cisd3, Me1, Tubb4b, Rrp7a,
Psmb4, Anp32a, Tmem150a, Alb, Baat, Tln2, LOC302085, Pitrm1, Cisd1, Fgb, Spp2, Abcb11, Insyn1, Orm1, Ehhadh, Nedd8, Khk, Apcs, Cycs, Slc19a2, Cth, Prodh1, Shmt2, Gckr, Wbp2,
Cyp3a23-3a1, Gstt3, Cd8b, Pgap6, Msmo1, Ubqln1, Uqcrc2, Tbce, Bmal1, Nit1, Phb2, Cpb2, Fahd2a, Mtarc1, Rpl32, Bkgd, Fcna, Slc38a4, Luc7l2, Eif2s1, Ndufv2, Tnfrsf9, Apoc1, Fads2, Egfr,
Dusp2, Kank1, Gc, Ces1c, Psmd11, Prph, Pemt, Ebp, Ces1e, Avpr1a, Rarres2, Nsdhl, Nipsnap1, Mrpl16, Dab2ip, Isca2, Gnpnat1, Hspe1, Timm8a1, C5h1orf210, Lypla1, Ethe1, Dlc1, Sigmar1, Carhsp1,
Cyp3a18, Slc22a1, Irak1, Tprg1l, Sult2a1, Insig2, Pdia4, Agxt2, Zfp36l1, C3, Rai14, Dnajc15, Ahcy, Ndufa3, RGD1565889, Rdh7, Scp2, Hmgcs1, Tnfsf12, Acaa1b, Crem, Abat, Rbm25l1, Rdh11, Rps15,
Cbs, Ran, Psmd4, Gls2, Fasn
